LJP006 BT20 3H-sorafenib-10
Homo sapiens, Enrichr library LINCS L1000 Chem Pert

Set type: genes differentially expressed after treatment with a drug or compound
Resource: https://clue.io/

Up-regulated or higher (20):
ADH1B CD9 CHAC1 CRISP3 DDIT3 DDIT4 EGR1 GADD45A JUN MTSS1 NFIL3 PEG10 PLTP PMAIP1 PSPH SAT1 SERPINA5 SLPI STC2 TFAP2B

Down-regulated or lower (22):
- ANPEP (alanyl aminopeptidase, membrane)
- AQP3 (aquaporin 3 (Gill blood group))
- CD93 (CD93 molecule)
- CRIM1 (cysteine rich transmembrane BMP regulator 1)
- CRYAB (crystallin alpha B)
- DBI (diazepam binding inhibitor, acyl-CoA binding protein)
- DEGS1 (delta 4-desaturase, sphingolipid 1)
- HOPX (HOP homeobox)
- IMPA2 (inositol monophosphatase 2)
- KRT1 (keratin 1)
- LGALS4 (galectin 4)
- LSM5 (LSM5 homolog, U6 small nuclear RNA and mRNA degradation associated)
- LYZ (lysozyme)
- MAOA (monoamine oxidase A)
- NGRN (neugrin, neurite outgrowth associated)
- PLAC8 (placenta associated 8)
- POSTN (periostin)
- SERPINA1 (serpin family A member 1)
- SNRPG (small nuclear ribonucleoprotein polypeptide G)
- SRGN (serglycin)
- TMSB15A (thymosin beta 15A)
- TYROBP (transmembrane immune signaling adaptor TYROBP)
